Organism: Homo sapiens
Source: Harmonizome dataset LINCS L1000 CMAP Chemical Perturbation Consensus Signatures
Set type: small molecule perturbation
Association: gene-small molecule associations by differential expression of gene following small molecule perturbation
Measurement: gene expression by L1000 assay

Increased expression (186):
RFWD3, TRIM52, SRSF5, H2BC21, GPATCH1, CBX7, LDLRAD4, SCGB2A2, TYW2, NEK2, IST1, P4HA1, TOMM70, TTI2, RRM2, GTPBP1, RYBP, LHPP, YJU2B, MT1G, VPS33B, UBE2C, KIF4A, POLR2A, PPFIA1,
THRA, RTCB, FAHD2A, OLFM4, ZNF302, TMEM97, GCG, PLA2G1B, SLC35A1, TK1, UBE2O, PHLPP2, BRD8, DPM3, DRG1, RBM4B, BUB3, OLFML1, RAE1, NARF, MCM5, ZCCHC10, ADM, H2AX, MINK1,
RGS16, MT1F, CENPT, CHN2, CENPE, CCL8, AP3M2, LEFTY1, CAMK2N1, PPFIBP2, LBH, TUBB4A, LUC7L, H2AC6, H1-2, ADGRG3, HNRNPH2, THUMPD1, SCGB1D2, CENPF, TERF2, CEACAM7, PRSS16, MT1H, ENO2,
BANP, CCDC121, SLC4A1AP, DGCR8, IKBKB, TERF2IP, SYF2, PLCXD1, TNFSF13B, PGLYRP1, PRC1, RXRB, GREM1, MYO9A, ST18, GSDMB, EHD1, ZBED5, CDC20, SLC25A44, RPGRIP1, PHF21A, KCTD2, RSBN1, ECM2,
CDCA8, VTCN1, CD2BP2, NDP, PATZ1, DUSP26, YY1AP1, XKR8, CERK, NUP50, WDR70, PBX1, SPG7, ABHD10, MARCHF8, CCNF, SLC25A17, H1-0, NSMCE4A, MFAP1, NDRG1, TFIP11, GLA, AURKA, RGS4,
COL11A1, MXRA5, TCEAL1, POLR3B, CPA1, ATP9A, EFHD1, SPSB3, KIAA0930, CPNE1, ASTE1, DCAF8, RBFOX2, CASP3, MAN2A2, RAB33A, FRMPD4, AKAP10, PSEN1, ARHGAP25, NFYC, GPRASP3, USP22, KIF2C, KIF22,
ZKSCAN4, IQGAP2, VDAC3, PEF1, MUL1, RFPL1S, ZNF180, H1-10, RBM41, KIFBP, MMUT, GOLGB1, CDADC1, TXLNA, CXCL12, FADD, ZNF764, NDUFA9, NGLY1, CRISP1, CNPPD1, CA4, ITM2C, CCNB1, PTPRR,
SOCS6, SPAST, MRNIP, MTARC2, CCDC81, RECQL4, SAFB2, SF3B3, SAMM50, WDR59, IRF2

Decreased expression (254):
FEZ1, CTTN, HACD3, RAB3D, TNIK, ABCF2, XPOT, ASCC3, GTF2I, MFNG, CHST2, SAMHD1, GSN, ITGB3, IARS1, DCAKD, PAFAH1B2, ARSD, PRNP, CHRNA9, HKDC1, STT3A, KLK14, CHRNE, DCBLD2,
ARPC1A, ARHGEF5, BPIFA1, SNTB1, SF3B4, VWA7, CALCRL, KPNA4, STRN, ADPRH, ACSM1, HTATIP2, MAGEC2, VPS26C, POM121, MIA, GART, SPANXD, SSX3, CSH1, EPAS1, CAPRIN1, DNASE2, WDR1, APLP2,
CYBA, FSHB, HDGFL3, TSPAN32, DNAH3, TM9SF4, GH1, FOLR1, DHRS12, ELAVL1, TSR1, PXN, DDX51, NCBP2, OBSCN, NUTF2, GFRA3, PTPN11, EIF2S3, COL4A2, MDFIC, TGM2, TMEM209, PLEK2, PRPF31,
ITGA6, HLCS, ETS2, DDR1, GNS, DISC1, HEY2, TMOD3, KANSL3, DAZAP2, RAC3, GUF1, ABI2, CLIP1, UBA6, NFKB2, OSMR, TCHH, CDX4, FGF22, CHM, RGS17, ATF6B, AGPAT3, FNTB,
ITPR3, BAG1, GLUD2, GUCA1B, CBX2, EEA1, PARVA, NUP160, HYDIN, CYP1A1, RRAS, GALE, UTRN, ZBTB7B, CSTB, CBL, SIX1, WWTR1, AGK, MCPH1, TRIP6, UBE2G2, OR12D2, SPART, SET,
MAP3K19, SIGLEC9, PUS1, ATXN2L, GPX3, NFYA, MYO16, DIO3, CNBP, RASA3, RPL8, CNIH3, SIGMAR1, AP1S1, PARD6B, ROBO4, CTNNA1, NRCAM, ASMTL-AS1, SLC39A9, PREX2, TRPV4, SCP2, PSMC3, SLC66A1,
UGT2B28, CDKL2, RPRM, RNF39, AK2, RPL12, DSTN, FKBP5, ANXA5, PEA15, HRH2, PMS2P5, GJD2, PDAP1, ABCG4, ALPL, RTCA, ARRB1, OR7C1, URI1, PCDHB11, SLC2A9, CLDN3, MAP3K2, SLC9D1,
ADCYAP1R1, GRPEL1, ANXA2P2, PRMT3, SUMO3, MOCS3, AP2B1, CHP1, GDF15, PPA1, RHEBP1, TBC1D22B, PRMT2, RARB, SMARCA4, PCDHB12, SHMT1, RBBP9, PRKAA1, NCBP1, THRAP3, HIP1, EXOC5, EHMT1, RDX,
FGF6, SLC6A15, NOS2, TJP2, MGAT4B, EIF5A, RAPGEF1, NHP2, P2RX4, HNRNPUL2, MATN1, DNAJC2, SSBP1, FFAR3, PSMA1, NMD3, CRCT1, CDC37, SSR1, RC3H2, UGGT2, DECR2, OSBPL3, UCHL3, TRPC2,
N4BP3, ABR, MAL, MCTP1, RAB4A, RHOD, SLC41A3, ULBP1, OR51E2, DLG1, SCNN1G, TLX1, SLC35F2, DOCK2, RCBTB1, PEX7, SMU1, BPNT2, RER1, HOXB1, PDCD2, LAPTM5, RMDN1, ADCY3, RPL7,
MPV17, GSR, SEL1L3, LILRB4

Set: BRD-K73769678
